Set: GLI1
Species: Homo sapiens
Database: Harmonizome dataset LINCS L1000 CMAP CRISPR Knockout Consensus Signatures
Description: GLI family zinc finger 1. This gene encodes a member of the Kruppel family of zinc finger proteins. The encoded transcription factor is activated by the sonic hedgehog signal transduction cascade and regulates stem cell proliferation. The activity and nuclear localization of this protein is negatively regulated by p53 in an inhibitory loop. Multiple transcript variants encoding different isoforms have been found for this gene. [provided by RefSeq, May 2009] (NCBI Entrez Gene Database, 2735)
Link: https://ncbi.nlm.nih.gov/gene/2735
Set type: gene perturbation
Association: gene-gene associations by differential expression of gene A following perturbation of gene B
Measurement: gene expression by L1000 assay

Increased expression (249):
KRT5 CSTA LTF TACSTD2 KRT15 FXYD3 S100A8 KRT14 RGCC TSPAN8 TRIM29 CXCL8 S100P TCN1 ACTA2 FABP7 S100A9 S100A7 AOC1 KRT19 ADO CLDN8 PI3 DKK1 CEMIP
LAMC2 CALB1 RARRES1 S100A10 RGS10 BCL2A1 IFI27 MMP7 LGALS3 INHBA BHLHE41 FCGBP SPRR3 SERPINB5 NEBL TNFAIP3 HEPH GABRP AQP3 ANXA1 KYNU MSMB ADD3 ISG20 RCAN1
PADI2 CTSS SPRR1B KRT13 FERMT1 IRF6 LCN2 ETHE1 KRT6A TUBB2A SAT1 S100A2 KRT23 NT5E SH3YL1 HERPUD1 IKBKE FAR2 CXCL5 MMP12 ZFP36L2 ALOX5AP FGF1 RNF128 HSD11B2
LPXN TP63 DAXX PERP SFN ARHGEF3 GPX2 QPCT RNASET2 CST1 CAPG PLAUR ITGB4 KRT6B CAMK2N1 ABCG2 SPRED2 GPR137B TFF1 LXN CAST SLC15A2 EGR2 CRYBG1 RAB29
MARCKSL1 INAVA IL2RG NEDD9 CTSH SERPINA1 CD59 CEACAM1 PRKCA NEU1 MUC5B MAL IVNS1ABP IL1RN S100A14 RNASE6 SRPX2 GUCY2C CD74 GALNT3 MVP TSPAN1 SERPINB2 DPEP1 TNFSF10
LCK TSPYL5 ANXA2P2 HERC6 GPRC5A ABLIM1 COCH SATB2 ATF3 PLCB1 BAMBI GRAMD2B CLCA4 MYO1C EPCAM PLAU CEACAM5 MYCL KRT17 BBOX1 LBH TFDP2 ALCAM MX1 MAFF
MME CD86 EMP1 NMD3 COBL MMP9 CCL5 CLTB IFIT1 RUBCNL DRC9 CXCL1 APOD HLA-DRA GMDS DNAJB9 CHI3L2 SGPP1 SH3GLB1 MARCKS FABP5 LY6D FOSL2 GDI2 HDDC2
CCL20 KCNN4 DHRS2 ALDH5A1 VSNL1 SMPDL3A AREG DNAJC6 HS2ST1 TP53I3 GOLT1B HEY1 CEACAM7 MGP PCSK1N H2AC6 RELB DKK3 LY86 GRB7 LETMD1 LINC00623 NTRK2 SLC5A6 PLEK2
DSP CYP27B1 ZIC1 SPRR1A ME2 RAB25 LAD1 IGBP1 TARBP1 CD9 OPTN IL1B TBX2 NPHS2 SPOCK1 SEMA5A PTGER4 PKP1 CHIC2 CDH1 PMP2 KRT20 STON1 KRT81 PPM1H
TARP SKAP2 DAB2 AZIN1 TPD52L1 NPC2 PTPRO AKT3 HSP90AA1 CARMIL1 B3GNT2 VAMP8 LPAR6 KLF4 IFIH1 CSTB NRBF2 STK17A RTCA B4GALT4 EDN3 SERPINB1 RMND1 TMPRSS2

Decreased expression (250):
DNAJA3, SSBP2, RPS4Y1, CHAC1, CLU, BCHE, REEP1, CPE, PPP1R1A, SST, CCND1, SERPING1, CAV1, DCLK1, CPB1, LDOC1, HELLS, PLOD2, PTP4A3, PAFAH1B1, MBOAT7, FGG, MN1, MMP2, ACKR3,
ZNF160, TMSB15A, CD320, TFPI2, RAPSN, FRZB, SLIT2, CPS1, RGS5, SKIC2, LRIG1, KANK2, LMO3, FAM13A, STAT3, GNG11, CRLF1, CILP, PRR11, AKR1B1, FIS1, PRKAR2B, MYH10, LPCAT1, PXDN,
C6, NNMT, MGRN1, CALCA, TACC3, ISYNA1, ADIPOQ, ACTC1, FSTL1, TSPAN12, CLGN, LRRC17, PRDX2, FOXF1, SLC29A1, FBXW12, PFAS, POLR2L, ABCB6, PLAAT3, MFAP4, HNRNPD, ELAC2, AURKB, FGA,
WWC3, CD36, PLA2G2A, HHEX, CLSTN2, ENO3, TENT4A, CACNA2D2, CYP2A6, PLCB3, FASN, CYP2C8, UBR4, ANKRD11, TK1, HNRNPR, PLIN1, HAUS2, DAPK1, ZNF721, CRP, FRY, CSK, PTPN13, GNAS,
SCAF4, PDPK1, SNX7, EXT1, BHMT2, TNNT1, PCGF3, MSX1, CDK11A, NXN, AMOTL2, C9, WDR7, HNRNPA3, KCNE4, H1-0, ID1, HNRNPH1, GTSE1, F9, CGA, ZMIZ1, FGFR1, CDC20, HSPB1,
NSD2, SRM, FZD2, RTL8C, ANKRD10, FAM110B, EHHADH, NBEA, FHL1, USP22, GULP1, MBL2, OLFM1, EMP3, ORM1, CRIP2, IPO9, ESYT1, EPHX1, ENPP1, LGR4, DHX15, SEPTIN10, THBS4, AKR1C1,
ADGRA3, TCERG1, SLBP, RBPMS, BAD, CD40, DVL1, SHMT1, RARRES2, PPP1R3C, JADE1, HMGN5, PMM2, ESPL1, ARHGAP29, APOC3, GPX3, PRPF8, TGFB1, LAMC1, PTBP1, FUT1, APOB, G0S2, LIN28A,
NPY, TYMS, GBE1, COL4A5, PNN, CBS, SLC4A2, REC8, BARX1, RUFY2, CYP1A2, DPT, ADH1B, MYO5C, NAV2, NUDT9, RXRA, PLCXD1, KCNK3, UBAP2L, RPA1, MRPL12, PSMD2, LY6E, FGL1,
CIT, HSPB8, MRPL20, HAL, NFIC, DNMT1, TARDBP, GLYR1, PCLAF, GPR37, ELN, KIF18B, TIMELESS, NKTR, PDZRN4, CPT1A, LPAR2, MAEA, CCNL2, IMPA2, CXCL9, ANXA10, FLNC, TIMM22, SDC3,
GTF3C1, CP, NMU, NRSN2, KCNS3, BST2, TMEM165, ERBB4, TBL1X, POLR1B, LUC7L3, PRKAR1A, IDO1, LRP8, ADAMTS3, ID2, ATP2B4, RYBP, NPY1R, GNB1, CHST1, TRRAP, XRCC2, ACACB, CERS4
